SPP1
Homo sapiens, Harmonizome dataset CM4AI KOLF21J CRISPRi Gene Perturbation Atlas

secreted phosphoprotein 1. The protein encoded by this gene is involved in the attachment of osteoclasts to the mineralized bone matrix. The encoded protein is secreted and binds hydroxyapatite with high affinity. The osteoclast vitronectin receptor is found in the cell membrane and may be involved in the binding to this protein. This protein is also a cytokine that upregulates expression of interferon-gamma and interleukin-12. Several transcript variants encoding different isoforms have been found for this gene. [provided by RefSeq, Oct 2011] (NCBI Entrez Gene Database, 6696)

Set type: gene perturbation
Association: gene-gene perturbation associations by differential expression of gene A following perturbation of gene B
Measurement: gene expression by RNA-seq

Increased expression (292):
MEP1B, MUC1, PON1, DPEP2, UNC13C, RRAD, SGPP2, SLC25A47, NME5, OR2AG1, HCCS, PDE7B, HECTD1, ARHGAP30, EPHX4, ZEB2, FGL1, MAGEA4, AKAP3, GJA4, TMPRSS11A, ENPP3, SRMS, MYO7A, TOR4A,
XAF1, SLC46A3, HEATR9, ANKRD22, NCMAP, HCRTR1, NXPH3, MEI1, OLFM4, OR5V1, KHDRBS2, GNRHR, CRYGA, BFSP2, ATOH7, ADH4, PRDM12, GALR3, RPEL1, SPATA6L, TPPP, ITIH6, ABCA2, TMEM121, SPDYE11,
MROH6, OPRL1, MID2, SPINT3, TGFBI, OR51D1, DCTD, HSBP1L1, PTGER4, MROH2B, BET1, CA11, PARP10, SLC28A2, PSCA, CFAP54, SPMIP10, ZNF726, GPX2, CCER2, PHF14, VN1R1, LDB3, EDARADD, RSPH4A,
IQCF1, TRIM31, OR1C1, MYPN, GCSAM, TBX10, CCDC9B, EPOP, LOC112694756, RMP64, DUSP13B, LOC124903372, PVALEF, H3C14, LY6L, ARMH2, STPG3, CCDC197, NFILZ, BNIP5, MARCHF10, GPRASP3, NSG2, ABCA9, STRN3,
DMBX1, ZIC4, SUMO4, FAM43B, IRF4, KLHL31, PCDHA1, OR5H2, HDC, ATP13A4, PTTG2, OR2A7, OR2A1, DDX47, CCDC92, BHLHA9, RNF113B, CNTN5, ABCB11, ASIC3, GPR83, DDTL, SAMD15, CLEC17A, PLB1,
OPLAH, GLIPR1L2, GJD4, FAM186A, SEMA3G, SLC9A3, USH1G, MRLN, CYS1, GABRR1, CGB7, FAM209B, DRD2, LMOD2, OR52K1, MUC17, ALOXE3, RGCC, CER1, HOPX, DCDC2B, CDH10, ARG1, SLC6A13, CNTF,
OPRK1, DYDC1, EBLN1, ARR3, CXCR4, JSRP1, SLC32A1, WFDC1, TSPAN16, POLR3B, C11orf16, CD5L, PCDHA13, ZNF841, SIRPG, LRRN4, WNT2, NKAIN4, SMPD1, FCER1G, VMO1, GOLGA8K, GOLGA8N, OR52N1, OR52N2,
OR52N4, EIF4E1B, CFI, PLA2G2C, PLA2G2D, TSPAN19, C11orf91, OCM, CFAP61, RIPPLY2, GLB1L2, SCNN1D, NT5C1B, TCAP, NYX, SLC25A34, SLA, KLHL10, MAGEL2, ITGAD, OTOL1, RHAG, APOL3, CBFA2T3, GH1,
ROM1, NUTM2A, CARD6, PRRX1, TMIGD2, MAPK11, ACSM1, TRPM1, PTCRA, KCNH1, CCDC83, GALP, GALNT7, LANCL2, C17orf78, GPRC5D, KIAA1755, ADAM20, ADRA1B, SLC34A3, LY6G5C, TMEM154, SCGB1A1, C22orf15, KRT14,
CCL25, IL17REL, TMEM52B, TMEM132D, APOF, MORC1, SSUH2, AKR1B15, LRRC43, NBPF8, ARMC3, ANG, APBB1, RIN3, PRKAA2, KPNA5, ENPP4, SYDE2, ENTPD3, OR2F1, NPAS3, DEPDC1, RNF152, C1QTNF7, ACBD3,
SCT, PLSCR2, PPM1D, GNPDA2, RHOJ, HK1, ASB13, ADAMTS1, AMPD3, CORO2A, TRMT44, IK, VANGL1, TMEM106A, CHD3, NPEPPS, KCNJ3, DOLK, CRLF3, NCS1, KLC2, TGFBR2, KIF21B, SLC22A4, ZC3H12B,
ZNF429, ADPGK, LIMD1, APPL1, TMEM50A, CARS2, SEPHS2, OCIAD1, RTL4, CUTA, DNTTIP2, TBC1D4, ZWILCH, TPD52L1, WNT2B, PIH1D1, SOCS6

Decreased expression (167):
ACOT1, AK8, TULP1, RASA4B, TST, PAFAH1B2, STARD10, IRF2BP1, HHIPL1, KMO, CD177, BICC1, CASS4, ZMAT2, ELF4, INHBE, ZNF491, PCDHB4, TMEM151B, VAPB, SNTB2, FSTL5, ZNF316, MIXL1, CNTN2,
DNAH2, ASPSCR1, MCOLN3, ARHGEF25, ZBTB32, LRRIQ1, OXCT2, NLRP10, NOLC1, HMGB1, PPP1R3C, MRPL50, ASMT, GPR171, FGFR3, PRODH, KIF12, IFT122, NACC1, RPS2, LY6E, SMTNL2, RBM22, TRAK2, MOB3C,
F8, RHBDL1, SLC1A2, GLP1R, HJV, DRC1, OBSCN, ADAM12, PCSK1, H4C4, CFAP90, SPACA6, BRME1, ZNF335, TRPA1, CNGB3, KIF7, C1QTNF2, EFCAB5, ZAN, RPL10, TMEM236, TFPI, OR10AG1, CACTIN,
FOXI3, OXSM, CNTN3, RSPH10B, WDR5, PABPC1L2B, TMEM61, ARHGAP19, RARA, PTGES3, ZNHIT2, BTF3L4, ST8SIA3, ELN, TGFB1I1, BCLAF3, IL17RB, UCP2, PYY, COLQ, LZTR1, CUL1, ESF1, CISD3, HLA-DRB1,
ZSCAN10, RPS15, RPL15, CCDC50, TCEAL3, PLA2G4C, SEPHS1, AFF2, C6orf52, PCDH9, RRP12, UQCC2, ZNF217, SPESP1, TECPR2, DERL3, BMI1, MCM9, TRMT1, ARL16, HIPK2, TMEM81, ME3, LEKR1, BEND6,
COMMD4, VSTM2B, SPP1, RFX2, PRKCSH, ACADM, CHCHD4, PROS1, C11orf65, BRD3, TMEM259, SMIM12, YWHAZ, TLE3, C11orf58, SNRK, SLC68A1, HRAS, CD164L2, CYSRT1, ATG4D, MYZAP, TMEM191C, SCRG1, RTBDN,
OR2A5, GAS2L1, TRAPPC3, CABIN1, NTPCR, ID3, TMEM132B, HS6ST3, TNRC18, RFNG, TUBB2B, POLI, TSPAN31, CENPW, CMTM8, CTSV, MRPS7
